Hydrocortisone-56 mg/kg in Corn Oil-Rat-Kidney-3d
Rattus norvegicus, Enrichr library DrugMatrix

Set type: genes differentially expressed in rat or human cells and tissues after a compound
Resource: https://ntp.niehs.nih.gov/drugmatrix/

Up-regulated or higher (312):
Abcb10, Acaa2, Acadl, Acadm, Acadvl, Acat1, Acly, Acox1, Acp2, Acsl4, Acss2, Adh1c, Adhfe1, Adi1, Adora3, Adtrp, Ahcy, Akr1b1, Alb, Aldh3a2, Amfr, Amhr2, Ammecr1l, Ankrd13c, Ankrd37,
Anxa1, Apoa1, Apoc1, Arl6ip5, Atp1b1, Atp5f1a, Atp5f1c, Atp5f1d, Atp5mc1, Atp5mc3, Atp6v0b, Atp6v1h, Bckdhb, Bpnt1, C13h1orf116, Ca2, Calb1, Canx, Cbr4, Cdc50a, Cdh1, Cdhr5, Cdv3l1, Chchd4, Chd1l,
Chdh, Chpt1, Ciao2a, Clcnka, Clta, Cmc1, Cnot2, Cnppd1, Commd6, Comt, Cox14, Cox7b, Cpt1a, Crb3, Creg1, Cryab, Csgalnact2, Cstb, Ctsf, Ctsh, Cul3, Cxcl11, Dab2ip, Ddc, Ddi2,
Ddit4l, Decr1, Defb1, Dgat2, Dnaja2, Dnajc15, Dnpep, Dpp7, Eef1b2, Eif2s1, Eif2s2, Eif4a1, Eif5, Epb41l5, Erlin1, Etf1, Etfb, Ethe1, Etnk1, Fam120a, Farsb, Fbl, Fbxo22, Fhl1, Fkbp5,
Ftcd, Fuca1, Furin, G3bp2, G6pc1, Gamt, Gbe1, Gclm, Gldc, Glod5, Glul, Gnmt, Gnpnat1, Gnptg, Gp2, Grpel1, Gsta2, Gstm1, Gsta3, Hacl1, Hadh, Hadhb, Hcfc1r1, Hdac6, Hmgb1, Hp,
Hprt1, Hspe1, Id2, Immt, Irak2, Itm2c, Itpa, Kgd4, Khk, Lage3, Lamp1, Lamtor2, Ldha, Ldhal1, LOC679725, LOC690109, Ltap1, Lyplal1, Macrod1, Maf, Mcrip2, Mdh2, Memo1, Mfge8, Mgmt,
Mgp, Mif, Mpp1, Mrpl15, Mrpl16, Mrpl28, Mrpl32, Mrpl46, Mrpl53, Mrpl9, Mrps23, Mrps25, Mrps28, Mrps33, Mrps35, Mrps5, Mrps7, Msrb1, Nap1l4, Napa, Naxd, Ncbp1, Ndufa10l1, Ndufa5, Ndufb11,
Ndufb8, Ndufs2, Ndufv2, Nfe2l2, Nlrp6, Nr1h3, Nupr1, Optn, Ovca2, Pabir1, Pbld1, Pck1, Pdcd2, Pdcd6ip, Pecr, Perp, Pfdn1, Pgam1, Pgk1, Phb2, Pigr, Plekha1, Plekhb2, Pmpca, Pmvk,
Pnpla2, Pold4, Popdc2, Ppa1, Ppp2cb, Prodh1, Psma5, Psma6, Psmb4, Psmb7, Psmd12, Psmd4, Pum3, Purb, Pxmp2, Pxmp4, Rab11a, Rab17, Rab5if, Ran, Ranbp9, Rarres2, Rbbp6, Rbis, Rbp1,
Rhoc, Rnasek, Rpl32, Rpl35a, Rpp14, Rps10, Rps11, Rps17, Rps19, Rps20, Rps6, Rps6kl1, Rpsa, Rtl8a, Rufy1, S100a1, S100a16, Samm50, Sar1b, Sccpdh, Scoc, Sdcbp, Sdhb, Selenof, Selenoh,
Selenop, Selenow, Sephs1, Sephs2, Serpina3c, Serpina3n, Sertad1, Slc2a5, Slc37a4, Slc38a2, Slc38a3, Slc4a4, Slc6a12, Slc6a18, Sorbs1, Spp1, Stat3, Sult1a1, Dst, Tagln, Tagln2, Tbca, Tes, Tfrc, Tgoln2,
Timm10, Timm8a1, Tm9sf1, Tm9sf2, Tmem147, Tmem14c, Tmem208, Tmem252, Tmem256, Tnfrsf12a, Tnfsf12, Trak1, Tsc22d4, Ttc1, Tubb4b, Txndc12, Uba2, Ubl3, Ugdh, Ugp2, Uqcc2, Uqcrh, Use1, Vegfa, Vmp1,
Washc3, Wbp2, Wdr1, Wdr12, Wfdc2, Wls, Xylb, Ybx3, Yipf1, Yrdc, Zfc3h1

Down-regulated or lower (288):
Sat2, Prc1, Gatm, Nherf1, Btbd2, Lgals3bp, Rbpms2, Sft2d1, Slc3a1, Hspa5, Aspg, Slc25a3, Alad, Manbal, Cfl1, Gstp1, Rpl23, Luc7l2, Egf, Apoe, Rnaset2, Marcks, S100a4, Abhd14b, Uqcrc2,
Lactb2, Cdc42, Acy1, Csde1, Fos, Fahd1, Atf3, Cyb5a, Ier2, Slc22a2, Sdf2l1, Aadat, Zfp36, Txnip, Smad5, Gstt3, Palm2akap2, Dennd5a, Igfbp5, Pcolce, Atp6v0e2, Hmga2, Selenbp1, Dek, Cib1,
Retsat, Vps29, Txn1, Thada, Pttg1ip, Col4a1, Cxxc5, Slc22a1, Micos10, Spp2, Sf3b2, Bri3, Slc7a12, Ywhag, Hnmt, Tardbp, Dynll1, Nrep, Prkra, Gclc, Calm3, Rab29, Erp29, Tln1, Akr7a3,
Nudt16l1, Tns1, Vdac3, Ppp2r1b, Dusp7, Ccdc47, Glmp, Col6a3, Ctss, Rnps1, Tmem50a, Prdx2, Arl2bp, Ndufs7, Cux1-ps1, Odc1, Ndel1, Col4a5, Gadd45a, Ces1c, Ephx1, Coprs, Epcam, G0s2, Pllp,
Grhpr, Klk1b3, Slc22a12, Fth1, Pnrc1, Hmgn3, Snx6, Copz1, Rack1, Myh9, Hao2, Folr1, LOC302085, Dpp4, Galnt11, Thnsl2, Tff3, Gtf2b, Hmgb2, Fmo1, Mkln1, Stmn1, Tuba1b, Dcn, Slc7a7,
Mtarc2, Umod, Crtap, Fmo3, Tmbim6, Rida, Ciapin1, Dock8, Me1, Cd63, Msmo1, Skap2, Cotl1, Fbh1, Mgat4b, Rpl29, RT1-Da, Mrfap1, Plac8, Ctdsp1, Slc25a30, Rap1gap, Cuta, Zfp36l1, Sparc,
Cltrn, Mbd3, Agxt2, Bsg, Jun, Tubb5, Prdx1, Zeb1, Psme1, Nlgn2, LOC685548, Hsbp1, Bex3, Aif1, Cxcl16, Acsl3, Cyp2e1, Tram1, Tpcn1, Sod1, Pah, As3mt, Cryz, Amacr, Hmgn1,
Tceal9, Mmp9, Puf60, Ndrg1, Dao, Rnh1, Junb, Nme3, Iah1, Sumo3, Npc2, Cltc, Psph, Anp32a, Atp5mc2, Cbx6, Copb2, Tgm2, Espn, Glb1, Plbd2, Esd, P4hb, Mrps12, Rps3a,
Ap2m1, Cdo1, Akr1a1, Tyrobp, Ivns1abp, Acyp1, Crym, Calm2, Krt7, Igfbp2, Cycs, Snrpb, Nit1, Ppp1cc, Nid2, Inmt, Nptxr, Nedd8, Banf1, Rheb, Dmac1, Atp5pb, Gpm6a, Scnm1, RGD1561181,
Anpep, Cox7a2l, Dio1, Id3, Nedd4, Pdia3, Adss2, Rpl12, Acta2, Fbxw5, Cndp1, Tmem176a, Cd53, Kiaa1191, Igsf11, Lad1, Fbln5, Cxcl12, Fxyd2, Top1, Pdzk1ip1, Mpc1, Cdkn2c, Tpt1, Ctsl,
Ehd1, Il33, Tmem51, Cox5a, Rpl39, Nipsnap1, Nnt, Dcxr, Btg2, Cd74, Acsm2, Rpl6, Aspa, Ccl2, Stmp1, Lrp2, Ltbp4, Pkig, Cx3cl1, H1f0, Gng13, Depp1, Prlr, Hspa8, Osgin1,
Gucy1b2, Gpx3, Fads1, Papss1, Camk2n1, LOC100910973, Sert1, Pdk2, Hnrnpm, Ren, Sub1, RGD1564906, Grn
